# AC-56-ZV05_10uM

Organism: Homo sapiens
Source: Harmonizome dataset NIBR DRUG-seq U2OS MoA Box Gene Expression Profiles
Set type: drug perturbation
Association: gene-drug perturbation associations by differential expression of gene following drug perturbation
Measurement: gene expression by RNA-seq

Dose=10uM, BAY-61-3606 free base, Syk Kinase Inhibitors targeting SYK (Novartis, 10200390)

Increased expression (88):
- PMEPA1 (prostate transmembrane protein, androgen induced 1)
- S100A6 (S100 calcium binding protein A6)
- TIMP1 (TIMP metallopeptidase inhibitor 1)
- RPS19 (ribosomal protein S19)
- FAU (FAU ubiquitin like and ribosomal protein S30 fusion)
- CDPF1 (cysteine rich DPF motif domain containing 1)
- RPL12 (ribosomal protein L12)
- RPL37 (ribosomal protein L37)
- RPL19 (ribosomal protein L19)
- RPL34 (ribosomal protein L34)
- RPL38 (ribosomal protein L38)
- RPLP1 (ribosomal protein lateral stalk subunit P1)
- RPL36 (ribosomal protein L36)
- S100A10 (S100 calcium binding protein A10)
- RPL18 (ribosomal protein L18)
- RPL15 (ribosomal protein L15)
- RPL13A (ribosomal protein L13a)
- UPP1 (uridine phosphorylase 1)
- HRNR (hornerin)
- RPS14 (ribosomal protein S14)
- RPL27 (ribosomal protein L27)
- PDLIM4 (PDZ and LIM domain 4)
- TMEM119 (transmembrane protein 119)
- RPS16 (ribosomal protein S16)
- RPS18 (ribosomal protein S18)
- EIF4EBP1 (eukaryotic translation initiation factor 4E binding protein 1)
- CD63 (CD63 molecule)
- RPS7 (ribosomal protein S7)
- MPG (N-methylpurine DNA glycosylase)
- RPLP2 (ribosomal protein lateral stalk subunit P2)
- RPS5 (ribosomal protein S5)
- MRPL13 (mitochondrial ribosomal protein L13)
- CCND2 (cyclin D2)
- FRG2C (FSHD region gene 2 family member C)
- RPL28 (ribosomal protein L28)
- AREG (amphiregulin)
- GPC1 (glypican 1)
- CSF2 (colony stimulating factor 2)
- RPL18A (ribosomal protein L18a)
- ZNF593 (zinc finger protein 593)
- RPLP0 (ribosomal protein lateral stalk subunit P0)
- COMMD6 (COMM domain containing 6)
- MZT2B (mitotic spindle organizing protein 2B)
- KRT81 (keratin 81)
- RPL30 (ribosomal protein L30)
- ATF4 (activating transcription factor 4)
- RHBDD2 (rhomboid domain containing 2)
- RPS2 (ribosomal protein S2)
- RPS11 (ribosomal protein S11)
- TAF10 (TATA-box binding protein associated factor 10)
- EEF1A1 (eukaryotic translation elongation factor 1 alpha 1)
- ARHGAP22 (Rho GTPase activating protein 22)
- RPL27A (ribosomal protein L27a)
- NME1-NME2 (NME1-NME2 readthrough)
- RPP25L (ribonuclease P/MRP subunit p25 like)
- OXLD1 (oxidoreductase like domain containing 1)
- DPM3 (dolichyl-phosphate mannosyltransferase subunit 3, regulatory)
- LGR5 (leucine rich repeat containing G protein-coupled receptor 5)
- TMEM147 (transmembrane protein 147)
- ZFP36L1 (ZFP36 like 1 zinc finger CCCH-type)
- CUEDC2 (CUE domain containing 2)
- SLC33A2 (solute carrier family 33 member 2)
- RPS21 (ribosomal protein S21)
- ACTA2 (actin alpha 2, smooth muscle)
- UQCR11 (ubiquinol-cytochrome c reductase, complex III subunit XI)
- PSMB4 (proteasome 20S subunit beta 4)
- SLC1A5 (solute carrier family 1 member 5)
- RPL3 (ribosomal protein L3)
- GIT1 (GIT ArfGAP 1)
- PYCR1 (pyrroline-5-carboxylate reductase 1)
- SMIM29 (small integral membrane protein 29)
- RPS10 (ribosomal protein S10)
- ITM2C (integral membrane protein 2C)
- FAAP20 (FA core complex associated protein 20)
- CD59 (CD59 molecule (CD59 blood group))
- YIF1A (Yip1 interacting factor homolog A, membrane trafficking protein)
- NUPR1 (nuclear protein 1, transcriptional regulator)
- GDF15 (growth differentiation factor 15)
- HCN1 (hyperpolarization activated cyclic nucleotide gated potassium channel 1)
- LCE1B (late cornified envelope 1B)
- RPL22 (ribosomal protein L22)
- NCBP2AS2 (NCBP2 antisense 2 (head to head))
- BCL2L1 (BCL2 like 1)
- RPL9 (ribosomal protein L9)
- TNXB (tenascin XB)
- ABCA3 (ATP binding cassette subfamily A member 3)
- REEP5 (receptor accessory protein 5)
- NOXA1 (NADPH oxidase activator 1)

Decreased expression (150):
- RRM2 (ribonucleotide reductase regulatory subunit M2)
- DHRS2 (dehydrogenase/reductase 2)
- ACTG1 (actin gamma 1)
- TUBA1B (tubulin alpha 1b)
- HSPB1 (heat shock protein family B (small) member 1)
- UQCC2 (ubiquinol-cytochrome c reductase complex assembly factor 2)
- TPM1 (tropomyosin 1)
- POTEF (POTE ankyrin domain family member F)
- TPI1 (triosephosphate isomerase 1)
- TUBB (tubulin beta class I)
- HNRNPD (heterogeneous nuclear ribonucleoprotein D)
- CALR (calreticulin)
- MCM7 (minichromosome maintenance complex component 7)
- MAGED1 (MAGE family member D1)
- STMN1 (stathmin 1)
- AP1M2 (adaptor related protein complex 1 subunit mu 2)
- CCT7 (chaperonin containing TCP1 subunit 7)
- JPT1 (Jupiter microtubule associated homolog 1)
- TUBB4B (tubulin beta 4B class IVb)
- HEXIM1 (HEXIM P-TEFb complex subunit 1)
- UBB (ubiquitin B)
- TMSB4X (thymosin beta 4 X-linked)
- MARCKSL1 (MARCKS like 1)
- SERPINH1 (serpin family H member 1)
- HNRNPA2B1 (heterogeneous nuclear ribonucleoprotein A2/B1)
- KAT5 (lysine acetyltransferase 5)
- CENPM (centromere protein M)
- CHD4 (chromodomain helicase DNA binding protein 4)
- RCOR3 (REST corepressor 3)
- REXO2 (RNA exonuclease 2)
- ANP32A (acidic nuclear phosphoprotein 32 family member A)
- MYBL2 (MYB proto-oncogene like 2)
- CCDC80 (coiled-coil domain containing 80)
- CLU (clusterin)
- SDF2L1 (stromal cell derived factor 2 like 1)
- PDXK (pyridoxal kinase)
- RPL22L1 (ribosomal protein L22 like 1)
- CRYAB (crystallin alpha B)
- ENO1 (enolase 1)
- EPB41L2 (erythrocyte membrane protein band 4.1 like 2)
- TK1 (thymidine kinase 1)
- UBE2C (ubiquitin conjugating enzyme E2 C)
- PMF1-BGLAP (PMF1-BGLAP readthrough)
- HNRNPK (heterogeneous nuclear ribonucleoprotein K)
- ID3 (inhibitor of DNA binding 3)
- GSTM4 (glutathione S-transferase mu 4)
- PRPF8 (pre-mRNA processing factor 8)
- APOBEC3B (apolipoprotein B mRNA editing enzyme catalytic subunit 3B)
- PAFAH1B3 (platelet activating factor acetylhydrolase 1b catalytic subunit 3)
- FADS2 (fatty acid desaturase 2)
- TNRC6B (trinucleotide repeat containing adaptor 6B)
- PPP1CA (protein phosphatase 1 catalytic subunit alpha)
- EDN2 (endothelin 2)
- CYB5A (cytochrome b5 type A)
- PSMC3 (proteasome 26S subunit, ATPase 3)
- KCNJ3 (potassium inwardly rectifying channel subfamily J member 3)
- SMARCB1 (SWI/SNF related BAF chromatin remodeling complex subunit B1)
- HNRNPAB (heterogeneous nuclear ribonucleoprotein A/B)
- CLDN4 (claudin 4)
- CXCL14 (C-X-C motif chemokine ligand 14)
- MPDU1 (mannose-P-dolichol utilization defect 1)
- NPPB (natriuretic peptide B)
- SARS2 (seryl-tRNA synthetase 2, mitochondrial)
- DPP3 (dipeptidyl peptidase 3)
- TBCB (tubulin folding cofactor B)
- PDZD2 (PDZ domain containing 2)
- TMED1 (transmembrane p24 trafficking protein 1)
- DDAH2 (DDAH family member 2, ADMA-independent)
- TCF19 (transcription factor 19)
- HNRNPA1 (heterogeneous nuclear ribonucleoprotein A1)
- SOAT2 (sterol O-acyltransferase 2)
- SERPING1 (serpin family G member 1)
- KRT17 (keratin 17)
- PTK7 (protein tyrosine kinase 7 (inactive))
- GADD45B (growth arrest and DNA damage inducible beta)
- VCP (valosin containing protein)
- NOTCH2NLC (notch 2 N-terminal like C)
- MXRA8 (matrix remodeling associated 8)
- CARHSP1 (calcium regulated heat stable protein 1)
- RBM3 (RNA binding motif protein 3)
- PNPLA2 (patatin like domain 2, triacylglycerol lipase)
- SPTB (spectrin beta, erythrocytic)
- HNRNPH3 (heterogeneous nuclear ribonucleoprotein H3)
- DROSHA (drosha ribonuclease III)
- HNRNPDL (heterogeneous nuclear ribonucleoprotein D like)
- MYL9 (myosin light chain 9)
- MT1E (metallothionein 1E)
- DBN1 (drebrin 1)
- DCTN1 (dynactin subunit 1)
- MXD3 (MAX dimerization protein 3)
- PTRHD1 (peptidyl-tRNA hydrolase domain containing 1)
- PCCB (propionyl-CoA carboxylase subunit beta)
- HDLBP (high density lipoprotein binding protein)
- MEPCE (methylphosphate capping enzyme)
- SLC25A1 (solute carrier family 25 member 1)
- CLPTM1L (CLPTM1 like)
- HCFC1 (host cell factor C1)
- FUS (FUS DNA/RNA binding protein)
- PIF1 (PIF1 5'-to-3' DNA helicase)
- SHCBP1 (SHC binding and spindle associated 1)
- CDCA3 (cell division cycle associated 3)
- SLC27A4 (solute carrier family 27 member 4)
- ANXA6 (annexin A6)
- ADI1 (acireductone dioxygenase 1)
- PLK1 (polo like kinase 1)
- FASN (fatty acid synthase)
- SNRPB (small nuclear ribonucleoprotein polypeptides B and B1)
- RAB7B (RAB7B, member RAS oncogene family)
- SYNGR1 (synaptogyrin 1)
- TNFSF9 (TNF superfamily member 9)
- TNNT2 (troponin T2, cardiac type)
- CDKN2C (cyclin dependent kinase inhibitor 2C)
- AP1G2 (adaptor related protein complex 1 subunit gamma 2)
- CAMTA1 (calmodulin binding transcription activator 1)
- CKB (creatine kinase B)
- COL1A1 (collagen type I alpha 1 chain)
- MCRS1 (microspherule protein 1)
- TBCD (tubulin folding cofactor D)
- PALM (paralemmin)
- PDLIM1 (PDZ and LIM domain 1)
- FZD2 (frizzled class receptor 2)
- SH3D19 (SH3 domain containing 19)
- PRDX1 (peroxiredoxin 1)
- NDUFA9 (NADH:ubiquinone oxidoreductase subunit A9)
- TRAPPC9 (trafficking protein particle complex subunit 9)
- TNNT1 (troponin T1, slow skeletal type)
- HSD17B4 (hydroxysteroid 17-beta dehydrogenase 4)
- FKBP4 (FKBP prolyl isomerase 4)
- RNASET2 (ribonuclease T2)
- SSC4D (scavenger receptor cysteine rich family member with 4 domains)
- GNAI2 (G protein subunit alpha i2)
- TAGLN2 (transgelin 2)
- MAP3K20 (mitogen-activated protein kinase kinase kinase 20)
- NFATC2IP (nuclear factor of activated T cells 2 interacting protein)
- C12orf57 (chromosome 12 open reading frame 57)
- SEMA3F (semaphorin 3F)
- DTD1 (D-aminoacyl-tRNA deacylase 1)
- MCM3 (minichromosome maintenance complex component 3)
- DHCR7 (7-dehydrocholesterol reductase)
- OLFML3 (olfactomedin like 3)
- PCOLCE (procollagen C-endopeptidase enhancer)
- KIF2C (kinesin family member 2C)
- LOC112694756 (uncharaterized LOC112694756)
- PRDX2 (peroxiredoxin 2)
- CXXC5 (CXXC finger protein 5)
- CREBBP (CREB binding lysine acetyltransferase)
- SLC26A6 (solute carrier family 26 member 6)
- SRSF7 (serine and arginine rich splicing factor 7)
- PFKP (phosphofructokinase, platelet)
- POLA2 (DNA polymerase alpha 2, accessory subunit)

Link: https://pubchem.ncbi.nlm.nih.gov/compound/10200390
